# GSE180631_1_v_0_yap1_mouse

Organism: Mus musculus (genes given as human orthologs)
Source: Harmonizome dataset RummaGEO Gene Perturbation Signatures
Set type: gene perturbation
Association: gene-gene perturbation associations by differential expression of genes across RNA-seq samples from NCBI GEO
Measurement: gene expression by RNA-seq

ctrl aorta gender male thoracic modification cre negative tamoxifen treated age 5 7 weeks vs ko aorta gender male thoracic modification smc specific inducible yap1/wwtr1 age 5 7 weeks (RummaGEO, )

Increased expression (54):
BCL2L1, CALM1, CAPG, CD109, CDH13, CEP20, CHST9, CLIC4, CNOT12, COX6A1, COX8A, CPLX2, CUZD1, DEGS1, DNPEP, ECE1, ECM1, ECRG4, EGR3, ENG, FGL2, FZD7, GDF7, GLRA1, GOLIM4,
GPX1, H3-3B, HACD2, HMGN3, HSPB7, KDF1, KIT, LGMN, MAMDC2, MAP2, MECR, MUSTN1, NODAL, OVOL2, PHOX2A, PLAUR, POU2F3, PTPN2, S100A4, SERPINB12, SOD1, SRXN1, TFE3, TSPAN15, TUFM,
TXN, VEGFD, WNT16, ZNF697

Decreased expression (71):
ADAMTS8 ANTXR1 AOC3 ARHGEF3 ATP13A4 C1orf198 CCDC3 CD200 CDH3 CDS2 CHRNA1 CLU CNKSR3 CSRP1 ENTPD2 EPHA1 FAM110B FAM13C FAS FAT1 FGF14 FOXB1 FSTL3 GALNT16 GGA2
GLRX2 GZMM HUS1B ITGA8 KANK4 KCNJ15 KCTD10 KIRREL1 MMP17 MMP2 MRGPRF MSI1 MSL3 MTUS2 MYBPC2 MYH10 MYLK4 NOX4 NPW ODAD2 OLFML1 PDLIM1 PHF1 PLS3 POPDC1
PPEF1 PPP1R12B PTPRZ1 RARRES2 RASL11A RCAN2 RND3 RUNX1T1 SCUBE3 SEMA3B SH3RF2 SLC38A1 SNRPN SPART TIGD4 TPD52L1 TUB UBA2 UNC13A WTIP ZNF319

Study: GSE180631
Link: https://rummageo.com/term-search?q=GSE180631
